# Busulfan_NCI-H2347

Organism: Homo sapiens
Source: Harmonizome dataset Tahoe Therapeutics Tahoe 100M Perturbation Atlas
Set type: drug perturbation
Association: gene-drug perturbation associations by differential expression of gene following drug perturbation
Measurement: gene expression by RNA-seq

Busulfan perturbation in NCI-H2347 cell line (Tahoe Therapeutics)

Increased expression (100):
ZSWIM6, SAMD4A, GBE1, ABTB2, EFNA5, EXT1, ARIH1, ALCAM, INTS6, HIVEP2, FNIP1, ABL2, TTC3, GOLGB1, FNDC3B, HNRNPC, PTK2, HSP90AA1, ASH1L, NPM1, ERBIN, ANKRD17, ATXN1, SEC31A, RAB7A,
SMAD3, TRIO, PDLIM5, ZBTB20, USP53, DTNA, GRB10, HERC4, CTBP2, NUFIP2, ANKHD1, PPP1R13B, LIMCH1, MCL1, DCBLD2, RPL9, KDM2A, CSNK1A1, ZFAND3, NAV2, DST, MED13, CD55, AGAP1, GOLGA4,
RPS29, SCFD1, CDK13, BDP1, MYO1E, MYOF, SIPA1L1, FLNB, GLS2, RABGEF1, MKLN1, HDAC9, BAZ1A, NEDD4L, LRBA, RPS8, RPS23, APLP2, AKAP13, FBXO11, FBXW7, PALLD, MON2, VCL, CERT1,
RPL37A, SPSB1, WWTR1, TEAD1, CANX, RPL5, SPTAN1, PATJ, SMYD3, KIAA1217, LRCH3, ARHGEF3, TJP1, DYNC1H1, ZNF638, POLR2A, HSP90AB1, NUMB, CEMIP2, CD109, SQSTM1, UBE2E2, NABP1, AEBP2, PGBD5

Decreased expression (100):
- ERO1A (endoplasmic reticulum oxidoreductase 1 alpha)
- GAPDH (glyceraldehyde-3-phosphate dehydrogenase)
- FN1 (fibronectin 1)
- S100A6 (S100 calcium binding protein A6)
- TMSB10 (thymosin beta 10)
- LAMB3 (laminin subunit beta 3)
- PTMA (prothymosin alpha)
- NDRG1 (N-myc downstream regulated 1)
- GPRC5A (G protein-coupled receptor class C group 5 member A)
- ITGA2 (integrin subunit alpha 2)
- NPEPPS (aminopeptidase puromycin sensitive)
- MT2A (metallothionein 2A)
- YWHAZ (tyrosine 3-monooxygenase/tryptophan 5-monooxygenase activation protein zeta)
- SOX4 (SRY-box transcription factor 4)
- HIF1A (hypoxia inducible factor 1 subunit alpha)
- ZFP36L1 (ZFP36 like 1 zinc finger CCCH-type)
- NAMPT (nicotinamide phosphoribosyltransferase)
- TMSB4X (thymosin beta 4 X-linked)
- PGK1 (phosphoglycerate kinase 1)
- IFI27 (interferon alpha inducible protein 27)
- IGFBP3 (insulin like growth factor binding protein 3)
- IFI6 (interferon alpha inducible protein 6)
- FAM162A (family with sequence similarity 162 member A)
- FAM3C (FAM3 metabolism regulating signaling molecule C)
- FTL (ferritin light chain)
- CSTB (cystatin B)
- CD2AP (CD2 associated protein)
- TM4SF1 (transmembrane 4 L six family member 1)
- TOP2A (DNA topoisomerase II alpha)
- TSC22D2 (TSC22 domain family member 2)
- RBPJ (recombination signal binding protein for immunoglobulin kappa J region)
- ELF3 (E74 like ETS transcription factor 3)
- LDHA (lactate dehydrogenase A)
- WSB1 (WD repeat and SOCS box containing 1)
- H1-0 (H1.0 linker histone)
- TPI1 (triosephosphate isomerase 1)
- SDC4 (syndecan 4)
- PLAUR (plasminogen activator, urokinase receptor)
- BASP1 (brain abundant membrane attached signal protein 1)
- EPCAM (epithelial cell adhesion molecule)
- RAD21 (RAD21 cohesin complex component)
- CTSB (cathepsin B)
- IFITM3 (interferon induced transmembrane protein 3)
- TXNIP (thioredoxin interacting protein)
- NUCKS1 (nuclear casein kinase and cyclin dependent kinase substrate 1)
- S100A10 (S100 calcium binding protein A10)
- LY6E (lymphocyte antigen 6 family member E)
- ADAM9 (ADAM metallopeptidase domain 9)
- TOP1 (DNA topoisomerase I)
- LMAN1 (lectin, mannose binding 1)
- HSPA5 (heat shock protein family A (Hsp70) member 5)
- UBA6 (ubiquitin like modifier activating enzyme 6)
- KLF6 (KLF transcription factor 6)
- CTNNB1 (catenin beta 1)
- TMEM123 (transmembrane protein 123)
- B4GALT5 (beta-1,4-galactosyltransferase 5)
- ITGB1 (integrin subunit beta 1)
- RIOK3 (RIO kinase 3)
- IFITM1 (interferon induced transmembrane protein 1)
- UBC (ubiquitin C)
- BZW1 (basic leucine zipper and W2 domains 1)
- G0S2 (G0/G1 switch 2)
- SEMA3B (semaphorin 3B)
- UBE2D3 (ubiquitin conjugating enzyme E2 D3)
- HMGA1 (high mobility group AT-hook 1)
- COXFA4L3 (cytochrome c oxidase associated subunit FA4L3)
- ARL6IP1 (ARL6 interacting reticulophagy regulator 1)
- UGCG (UDP-glucose ceramide glucosyltransferase)
- ASPH (aspartate beta-hydroxylase)
- ERRFI1 (ERBB receptor feedback inhibitor 1)
- PTPN12 (protein tyrosine phosphatase non-receptor type 12)
- LOC112694756 (uncharaterized LOC112694756)
- ACTG1 (actin gamma 1)
- RTN4 (reticulon 4)
- PELI1 (pellino E3 ubiquitin protein ligase 1)
- TFG (trafficking from ER to golgi regulator)
- SREK1IP1 (SREK1 interacting protein 1)
- DSG2 (desmoglein 2)
- SERPINB1 (serpin family B member 1)
- ITCH (itchy E3 ubiquitin protein ligase)
- NDFIP1 (Nedd4 family interacting protein 1)
- CAPZA1 (capping actin protein of muscle Z-line subunit alpha 1)
- MDK (midkine)
- CD63 (CD63 molecule)
- RPS19 (ribosomal protein S19)
- LAMC2 (laminin subunit gamma 2)
- CHMP2B (charged multivesicular body protein 2B)
- ISG15 (ISG15 ubiquitin like modifier)
- ADAR (adenosine deaminase RNA specific)
- NFKBIA (NFKB inhibitor alpha)
- HLA-A (major histocompatibility complex, class I, A)
- CAVIN1 (caveolae associated protein 1)
- RNF145 (ring finger protein 145)
- NFKBIZ (NFKB inhibitor zeta)
- BNIP3L (BCL2 interacting protein 3 like)
- TACSTD2 (tumor associated calcium signal transducer 2)
- IFI16 (interferon gamma inducible protein 16)
- HMGB2 (high mobility group box 2)
- CDK17 (cyclin dependent kinase 17)
- SLC2A3 (solute carrier family 2 member 3)
